Gene set: Folic acid_NCI-H1792
Species: Homo sapiens
Database: Harmonizome dataset Tahoe Therapeutics Tahoe 100M Perturbation Atlas
Description: Folic acid perturbation in NCI-H1792 cell line (Tahoe Therapeutics)
Set type: drug perturbation
Association: gene-drug perturbation associations by differential expression of gene following drug perturbation
Measurement: gene expression by RNA-seq

Increased expression (100):
ITPR1 LOX CDH13 EFNA5 PDE4D MAGI2 FN1 GRB10 CAMK1D AGAP1 SYT1 NHS SMAD3 NAV2 SDK1 NRP1 KCNMA1 MAP4K4 TRIO NRG1 MEF2A HMGA2 DIP2C CACNA2D3 JARID2
LRMDA ABTB2 VEGFC ITGA2 RPL35A RUNX1 P4HB MAML3 TANC2 APBB2 IGFBP3 NPAS2 EXOC4 ASPH ERO1A CDCP1 TGM2 PLOD2 NTN4 HIPK2 FTH1 ARFGEF3 SLC5A3 ARHGAP32 DPYSL3
DOCK5 AHNAK RPS25 NR3C1 GREB1L MACF1 SEPTIN9 INTS6 EDIL3 HIVEP2 ANTXR2 CA12 WWTR1 ELL2 GPAT3 ETV6 SUMF1 IL6ST ATXN1 LRBA PRKCA PFKP ZC3H12C SSH2 KCTD16
LPP IGF2BP3 CDK14 KANSL1 LRRC8C GLIS3 GLCCI1 COL7A1 IMMP2L CDK2AP2 RAI14 PCBP2 RUNX2 RPL31 GPCPD1 L3MBTL4 FBN1 IGF1R LIMCH1 ABCA1 DST ATP9A LGALS12 SLC6A6 STAC

Decreased expression (100):
- AKAP12 (A-kinase anchoring protein 12)
- NAMPT (nicotinamide phosphoribosyltransferase)
- S100A6 (S100 calcium binding protein A6)
- STC1 (stanniocalcin 1)
- TMSB10 (thymosin beta 10)
- ZMYND8 (zinc finger MYND-type containing 8)
- IQGAP1 (IQ motif containing GTPase activating protein 1)
- NAP1L1 (nucleosome assembly protein 1 like 1)
- TPT1 (tumor protein, translationally-controlled 1)
- B2M (beta-2-microglobulin)
- WSB1 (WD repeat and SOCS box containing 1)
- IER3 (immediate early response 3)
- PNRC1 (proline rich nuclear receptor coactivator 1)
- NCOA7 (nuclear receptor coactivator 7)
- VIM (vimentin)
- GAPDH (glyceraldehyde-3-phosphate dehydrogenase)
- MT2A (metallothionein 2A)
- SERPINE1 (serpin family E member 1)
- TMSB4X (thymosin beta 4 X-linked)
- CYP1B1 (cytochrome P450 family 1 subfamily B member 1)
- TFPI2 (tissue factor pathway inhibitor 2)
- RPLP1 (ribosomal protein lateral stalk subunit P1)
- TM4SF1 (transmembrane 4 L six family member 1)
- BASP1 (brain abundant membrane attached signal protein 1)
- JMJD1C (jumonji domain containing 1C)
- COXFA4L3 (cytochrome c oxidase associated subunit FA4L3)
- IFI16 (interferon gamma inducible protein 16)
- HLA-B (major histocompatibility complex, class I, B)
- PTMA (prothymosin alpha)
- PABPC1 (poly(A) binding protein cytoplasmic 1)
- IFI6 (interferon alpha inducible protein 6)
- RPS12 (ribosomal protein S12)
- HSP90AB1 (heat shock protein 90 alpha family class B member 1)
- TMEM263 (transmembrane protein 263)
- LMAN1 (lectin, mannose binding 1)
- DAAM1 (dishevelled associated activator of morphogenesis 1)
- RBM25 (RNA binding motif protein 25)
- HNRNPA2B1 (heterogeneous nuclear ribonucleoprotein A2/B1)
- ZFP36L1 (ZFP36 like 1 zinc finger CCCH-type)
- ANXA1 (annexin A1)
- SOX4 (SRY-box transcription factor 4)
- CXCL8 (C-X-C motif chemokine ligand 8)
- CD55 (CD55 molecule (Cromer blood group))
- PTGS2 (prostaglandin-endoperoxide synthase 2)
- ARID4B (AT-rich interaction domain 4B)
- MKLN1 (muskelin 1)
- COL12A1 (collagen type XII alpha 1 chain)
- OSMR (oncostatin M receptor)
- RPS21 (ribosomal protein S21)
- RBMS3 (RNA binding motif single stranded interacting protein 3)
- OS9 (OS9 endoplasmic reticulum lectin)
- USP15 (ubiquitin specific peptidase 15)
- MIDN (midnolin)
- GPRC5A (G protein-coupled receptor class C group 5 member A)
- TAX1BP1 (Tax1 binding protein 1)
- UGP2 (UDP-glucose pyrophosphorylase 2)
- NUCKS1 (nuclear casein kinase and cyclin dependent kinase substrate 1)
- NPEPPS (aminopeptidase puromycin sensitive)
- KDM3A (lysine demethylase 3A)
- ACTR2 (actin related protein 2)
- LOC102724023 (glutamine amidotransferase class 1 domain containing 3B)
- RABGEF1 (RAB guanine nucleotide exchange factor 1)
- ABL2 (ABL proto-oncogene 2, non-receptor tyrosine kinase)
- S100A10 (S100 calcium binding protein A10)
- TNNC1 (troponin C1, slow skeletal and cardiac type)
- ATP1B1 (ATPase Na+/K+ transporting subunit beta 1)
- RNF24 (ring finger protein 24)
- RPL34 (ribosomal protein L34)
- KLF6 (KLF transcription factor 6)
- NF1 (neurofibromin 1)
- WNT2B (Wnt family member 2B)
- USP34 (ubiquitin specific peptidase 34)
- RPS24 (ribosomal protein S24)
- HSPA5 (heat shock protein family A (Hsp70) member 5)
- BZW1 (basic leucine zipper and W2 domains 1)
- RSRC2 (arginine and serine rich coiled-coil 2)
- IGF2BP2 (insulin like growth factor 2 mRNA binding protein 2)
- KDM2A (lysine demethylase 2A)
- DUSP6 (dual specificity phosphatase 6)
- PNPT1 (polyribonucleotide nucleotidyltransferase 1)
- ANKRD12 (ankyrin repeat domain 12)
- HAS2 (hyaluronan synthase 2)
- YBX3 (Y-box binding protein 3)
- CLIP1 (CAP-Gly domain containing linker protein 1)
- HSP90B1 (heat shock protein 90 beta family member 1)
- PITPNC1 (phosphatidylinositol transfer protein cytoplasmic 1)
- HNRNPH1 (heterogeneous nuclear ribonucleoprotein H1)
- NPC1 (NPC intracellular cholesterol transporter 1)
- DDX50 (DExD-box helicase 50)
- EIF2AK3 (eukaryotic translation initiation factor 2 alpha kinase 3)
- MT1X (metallothionein 1X)
- RBM39 (RNA binding motif protein 39)
- SLC38A2 (solute carrier family 38 member 2)
- TRA2A (transformer 2 alpha homolog)
- EIF4A1 (eukaryotic translation initiation factor 4A1)
- ASH1L (ASH1 like histone lysine methyltransferase)
- TRPC4AP (transient receptor potential cation channel subfamily C member 4 associated protein)
- EEA1 (early endosome antigen 1)
- TFPI (tissue factor pathway inhibitor)
- DNAJC1 (DnaJ heat shock protein family (Hsp40) member C1)
